Exogenous Rescue Klhl9 Sf210 GSE61045 1
Homo sapiens, Enrichr library RNAseq Automatic GEO Signatures Human

Study: GSE61045
Set type: genes differentially expressed between conditions of a GEO RNA-seq study

Up-regulated or higher (250):
VASP, SLC35B4, HCFC1, MB21D2, OST4, RP11-468E2.1, CXXC5, NDUFA11, AMMECR1, TMX2, SLC16A3, ADD3, LMF2, U2AF1, PLEKHF2, RPS24, GUCD1, GTPBP8, RPL23A, SMIM30, TMEM38B, TAF1B, GOLT1B, GLMP, HNRNPA0,
AP2A1, CALB1, GATA2, GABARAPL2, WDR33, METRNL, SFPQ, MAGEF1, DDOST, NPM1, C19orf53, BET1, AFG3L2, JMJD4, RNASEK, NOSIP, NDUFA9, PSMB2, C2orf69, GRHPR, GADD45B, HNRNPA1, PCCA, XTBD1, EEF1A1P9,
ZDHHC3, RINT1, YIF1B, MEN1, OPA3, NUDT19, LAMA5, RPL26, MT-CO3, HASPIN, HADH, NCK1, LGALS8, CYB561D2, RPL30, ST13, ARRDC3, UBE2I, SLC35B2, FAM234A, PRDM4, ZC3H7A, CEBPB, MAIP1, UCP2,
GTF2H5, MED21, RHEB, SEPHS1, PUM1, RHBDD2, LMAN2, ATP9B, PRELID1, C6orf89, BOP1, ARAF, ATP5IF1, SERTAD1, LRRC75A, SNRPC, PYGB, PSMG4, PIR, GRINA, PRPSAP1, MMGT1, TIMM17B, HSDL1, HSD17B10,
MTCH1, RPL26L1, FLNA, TOR3A, MGST3, ACAD9, THOC7, C12orf75, ZDHHC17, LPAR1, TMEM70, TMEM222, COL1A2, RNF19B, PINK1, ATP8B2, RAB8B, TUBA4A, CFL2, SF3B5, PSMB8, SETDB1, FTH1P8, PCDH1, MRNIP,
MSMO1, TSC2, PCYT2, SOD1, ME3, RAB2A, AC113404.1, RTCB, EIF3I, RTL8A, OSGEP, PFN1, SLC2A1, RBM15, MICOS10, BMPR1A, NUDT9, OLA1, WDR19, SLC35E3, HMGN3, ISY1-RAB43, KLF6, BCAR1, RPL27,
CLIC1, ERLEC1, RAB8A, FTH1P12, PANK3, RAB5A, AKR1C3, PPP1R14BP3, OAT, MMADHC, SAC3D1, FADS3, DBNL, SH3BGRL3, ARF1, NUDT5, MBTPS2, CYB5B, JKAMP, PSMD4, FOXG1, PSMA3, TSNAX, LEMD3, SNAP23,
MRTFA, EPHA2, TRAPPC3, INPP5A, RPL36A, CRIP2, HSPD1, MT-ND6, SLC12A4, PES1, MCUB, SLC25A3, MMP14, STX5, PPP2R2A, PTPN9, DPH1, PTMA, MYADM, SEC11A, SEC61A1, ZDHHC7, MTFMT, CYC1, ST7,
TIMM17A, WDR83OS, ABCC4, IDH3G, TP53RK, SSBP3, DCAF13, CH507-9B2.3, GLIS3, IDH3B, RPS18, SGK1, LBR, AIMP2, PLA2G15, PRMT5, TMEM106C, CIC, POP4, PRDX6, TXNRD1, USP46, ALDH16A1, PCBD1, AGPAT2,
H2AX, RPAP1, AASS, RBM18, LSM3, SERINC1, TMEM43, URI1, MRPL49, CHPF2, TMSB10, SLC25A24, RP11-343C2.11, SHKBP1, ARPC1A, TVP23B, SCML1, BDH1, SLC20A2, UBE2J2, IMPDH2, SF3A2, LRFN4, PFKL, EEF1D

Down-regulated or lower (250):
RPL17, COXFA4, CRTAP, RPA2, S100A13, DDX56, HSDL2, IBTK, TTL, GSTP1, ODC1, MAD2L1, VCF1, SKA1, DDX21, SAMD1, SURF2, ERCC5, PROSER3, BSCL2, UBTF, CCDC186, VAC14, COX5A, CEP78,
DNAJC15, IGFBP7, RPL7, CHRNA5, AHCYL1, MLLT11, SLC71A2, SNAPC1, FDPS, SNAI2, TAF1C, DEF8, BNIP1, RAB43, RMP64, ZNF768, DBF4, CEP250, SCAMP2, ATP5PF, SMC3, OSBPL8, MYL6B, STC2, LRRC8C,
TXN, HEBP2, IL1B, HMGCL, FBXO7, DEPDC7, EHBP1, STAG1, AC090094.1, CYREN, HYPK, ALG5, CMSS1, ZNF638, KRT87P, LRRC37A2, CCDC93, CAPZA2, TTC1, CUEDC2, TMEM115, CDC42SE1, MEA1, PDCD6IP, MCRIP1,
RPAP3, PNPO, PPP6C, TPM3, TAGLN2, SNRPA1, PFDN2, NACA, PARP6, VPS45, CCDC86, NBPF20, C9orf78, SCNM1, NRM, MANF, PDCD5, ACP1, TUBB2A, CEP70, TENT2, MFSD11, STOML1, SELENOF, SLC48A1,
CENPE, UCHL5, RALBP1, GOLGA4, DNPEP, GCC2, RPS2P5, ZNF22, RP11-2C24.9, MICU1, ENTR1, RPL28, PURB, HLTF, INPP5K, PRKD3, UFC1, ATXN2, RNPEP, TACC3, UNC13B, DHX15, TARS2, DAD1, CAMK1,
SDHAF2, LAPTM4B, SBDSP1, CYB5R1, RPL17-C18orf32, ESD, UTP20, TXNL1, GNG10, DIAPH1, TLK2, EMG1, LAS1L, NOC2L, POLDIP3, DDX18, ATP5F1E, GSTM3, NME1, SMC6, CCDC92, CHUK, PTTG1, MPP2, RAP1A,
MAK16, S100A16, GTPBP10, SPATS2L, MDC1, GCLM, RP11-466H18.1, MAP2K1, HINT1, C5orf34, EIF3H, MARCHF5, FAM50A, CYB5A, ZNF829, USP24, PRDX4, HMGB1P5, KMT2E, VIRMA, ANXA1, SWI5, CWC15, EVI5L, NARF,
NUMB, RABEP1, PLEKHO1, PWP2, PHF5A, GTF2H2C, ANP32B, UBE2D1, CLSPN, FAM168A, CENPF, DNAJC9, PHLDB2, IKBKB, ANXA11, TRABD2A, CFDP1, MRPL1, SHROOM3, PTENP1, MRPS10, HNRNPDL, MOV10, CDK13, CRLS1,
SIX4, SAP30, SLC30A5, UFL1, SBDS, DAP, SYNC, ENOPH1, DDX49, CKS2, SKIC2, PMAIP1, KTN1, TCEAL8, PELP1, ABCD4, DDX1, GOLGA5, CYTH3, TFCP2, NUP54, CIAPIN1, LZIC, USP47, SOCS5,
KLHL27, TBC1D13, SH3RF1, WASHC5, PLSCR4, SYTL2, RAP2C, RAD17, GET3, RWDD1, VRK3, PLEKHG2, MED9, RIN3, MFAP1, CNTRL, TSFM, PSMC1P1, TSC22D4, PAIP1, PGAM1, MAT2B, TMED9, GTF2IP1, CACYBP
